# BRD-K69932463_AZD-8055_MDAMB231_3_h_1.11_um

Organism: Homo sapiens
Source: Harmonizome dataset LINCS L1000 CMAP Signatures of Differentially Expressed Genes for Small Molecules
Set type: small molecule perturbation
Association: gene-small molecule associations by differential expression of gene following small molecule perturbation
Measurement: gene expression by L1000 assay

Increased expression (35):
CD34, TNNT1, BHLHE40, KRT14, FOS, TNFSF10, MYC, NOL3, LGR4, IGL, CXCL5, CADM1, SCD, IGKC, CD59, CD163, TGFBI, IFITM1, TM4SF1, MET, CBLB, GPX3, TNS3, INSIG1, 1060P11.3,
SCYL3, DEPP1, VAV3, STK26, P3H2, EPHB2, CST3, RBM47, CD14, NPIPB3

Decreased expression (31):
- ATF5 (activating transcription factor 5)
- PTS (6-pyruvoyltetrahydropterin synthase)
- FBLN5 (fibulin 5)
- LMO2 (LIM domain only 2)
- GREM1 (gremlin 1, DAN family BMP antagonist)
- BEX4 (brain expressed X-linked 4)
- NTRK2 (neurotrophic receptor tyrosine kinase 2)
- CD99 (CD99 molecule (Xg blood group))
- AKR1C3 (aldo-keto reductase family 1 member C3)
- S100P (S100 calcium binding protein P)
- TSPAN8 (tetraspanin 8)
- SPINK1 (serine peptidase inhibitor Kazal type 1)
- UQCRH (ubiquinol-cytochrome c reductase hinge protein)
- ALDH1A2 (aldehyde dehydrogenase 1 family member A2)
- CDC25A (cell division cycle 25A)
- NID1 (nidogen 1)
- HOXC10 (homeobox C10)
- AKAP12 (A-kinase anchoring protein 12)
- PRPF4 (pre-mRNA splicing tri-snRNP complex factor PRPF4)
- BEX1 (brain expressed X-linked 1)
- CBR3 (carbonyl reductase 3)
- FA2H (fatty acid 2-hydroxylase)
- CEACAM1 (CEA cell adhesion molecule 1)
- GCH1 (GTP cyclohydrolase 1)
- HOXC6 (homeobox C6)
- ITGAE (integrin subunit alpha E)
- ADIRF (adipogenesis regulatory factor)
- RRS1 (regulator of ribosome synthesis 1)
- PTPRO (protein tyrosine phosphatase receptor type O)
- ARG2 (arginase 2)
- P2RX5 (purinergic receptor P2X 5)
